# BCAM

Organism: Homo sapiens
Source: Harmonizome dataset CM4AI KOLF21J CRISPRi Gene Perturbation Atlas
Set type: gene perturbation
Association: gene-gene perturbation associations by differential expression of gene A following perturbation of gene B
Measurement: gene expression by RNA-seq

basal cell adhesion molecule (Lutheran blood group). This gene encodes Lutheran blood group glycoprotein, a member of the immunoglobulin superfamily and a receptor for the extracellular matrix protein, laminin. The protein contains five extracellular immunoglobulin domains, a single transmembrane domain, and a short C-terminal cytoplasmic tail. This protein may play a role in epithelial cell cancer and in vaso-occlusion of red blood cells in sickle cell disease. Polymorphisms in this gene define some of the antigens in the Lutheran system and also the Auberger system. Inactivating variants of this gene result in the recessive Lutheran null phenotype, Lu(a-b-), of the Lutheran blood group. Two transcript variants encoding different isoforms have been found for this gene. [provided by RefSeq, May 2012] (NCBI Entrez Gene Database, 4059)

Increased expression (183):
LY6G6D, CRYBB2, HCRTR2, CTSF, NT5C1B, CKM, SMIM22, FGF16, POU3F2, ECM1, UCP3, PTGER2, DBH, PLA2G2C, S100A14, NPAP1, LRRTM1, ARG1, B4GALNT1, SOX14, SPINK4, TNNI2, SCG2, CD14, SLC26A4,
SERPINA10, PRICKLE4, PLIN1, HORMAD1, DDN, FFAR4, GAD2, MPP4, TSHZ1, PRDM13, SLC37A2, ANKK1, CRIP1, KHDC3L, TDRD9, BSX, TCAF2, MYOM3, TUBB1, GPR37L1, MUC5B, FGF7, VTN, FCMR, MYEOV,
TMIGD1, PROP1, DEFB108B, PHF24, STYXL2, H1-6, SLURP2, LOC124901449, GK3, CFAP157, CBY2, H2BC12L, H2BK1, EXOC1L, OR56B2, MYL10, REP15, C15orf62, CLEC12A, RASL10A, MLLT10, HLF, SLC22A10, ARHGDIB, FRMD7,
NKX2-6, GOLGA6L4, SIM2, APOBEC1, TACR2, UTS2, OOSP1, GDF6, BEST3, GATA4, COXFA4L3, KCNN4, UBQLNL, CSTA, ITGA11, LRTM2, TCEA3, ITGB7, PATE4, CCL27, NGB, ERMN, KRT17, CHRFAM7A, DUOX2,
C2orf66, RGCC, CATIP, WNT7A, ENTPD3, TEX12, DMRTA2, C8G, F2RL2, SLCO2B1, HMGCS2, KAZALD1, SLC7A9, VWF, SYNGR4, NR5A1, MYLK2, NLRP3, ERVV-1, ESPNL, GJC2, BTG4, GOLGA8M, TMEM184A, RIIAD1,
BTBD16, MZB1, PCDHGA12, DEFB136, LGALS12, TNMD, IL12B, FIGLA, ZBED6, SYTL4, CD28, PSMA8, CSF1R, CFAP126, TAS2R43, MMP12, GALNT5, CCDC62, AKR7A3, RHPN1, TRPC5OS, DAXX, CEP57, GJA1, H2BC10,
RNF180, BMP4, RHCG, RCOR1, ROR2, LCN15, SLC9A2, NDUFA5, TAGLN2, APLP1, CTSB, TBC1D8, PALM2AKAP2, SUV39H1, GARNL3, FARSB, ZNF331, DNAJB4, TBX19, KRABD4, TM7SF3, CREG2, WDR26, ZNF567, ZSWIM4,
CELF2, SLC44A2, ANAPC15, IQSEC2, HNRNPM, MGAT2, PLEKHA6, PPT1

Decreased expression (109):
ZNF672, TLR2, RERG, MTPN, LAT, DUSP8, PROM2, MROH5, ZNF285, SCN1A, HSBP1L1, ERCC6, RHBG, LINGO3, FBXL15, RASGRF1, KIRREL2, EQTN, PCDHGA11, ACADL, UPK3A, TAS2R19, TMPRSS7, XKRX, CSTL1,
PAX6, HLA-DRA, RHOXF2, ADGB, S100G, ZNF587B, TMEM82, LGR6, SLC44A4, IRX5, CACNG3, CDCP2, C22orf42, PPP1R14C, CFP, SCNN1D, KLHDC8A, ATP10B, CD27, LGALS14, LMX1B, ZNF837, CLEC4C, PVALEF, GSDMA,
DNAI7, PRSS51, ADAM20, FUT3, IL17REL, RHEX, CDH9, INHBA, CRHR1, CMKLR2, CPNE5, ARHGEF11, PLCXD2, TSPAN9, PF4, PM20D1, SCUBE2, SLC67A1, H3C4, C8orf58, GPN1, RRP12, SERP1, SOX5, ABCD1,
MINDY4, POLR1C, CRYGD, SFXN1, DYNC1LI2, PAOX, MELTF, TANC2, MECR, SOX11, DFFB, GIP, PRKAA2, WDR53, PYCR2, PKD1, CINP, PSME4, PSMA6, TRIM73, ENKUR, ALKAL1, MTMR11, FSCN3, SPMIP6,
PRMT8, EML5, CYP11A1, FGFR1, RPL22, SNAP91, NISCH, HEATR3, FAIM
